# CPC005 VCAP 24H-n20c hydrochloride-10.0

Organism: Homo sapiens
Source: Enrichr library LINCS L1000 Chem Pert
Set type: genes differentially expressed after treatment with a drug or compound
Resource: https://clue.io/

Up-regulated or higher (12):
NMT1, C6orf62, ALDOB, ADGRB1, CASP6, CCL18, ADAMTS2, DNAH3, AFF1, CREM, AKR1C1, HNRNPA3

Down-regulated or lower (31):
IQSEC3, ARHGAP22, DTNA, CALU, RNF34, CCNB2, CAD, TM4SF1, PUF60, HOXB8, DTX2, NR4A3, KIF3B, INHBE, MCUR1, ARHGAP19, IL16, TBC1D9, IFNA14, COPS7B, GOLT1B, BICD2, BNIP3, CASP1, PDE4DIP,
HAVCR1, CDC42, INVS, IQCH, NTRK2, HUS1
